RNF145
Homo sapiens, CM4AI KOLF21J CRISPRi Gene Perturbation Atlas, Harmonizome

Up-regulated genes (259):
SLC5A9, COPZ2, SIGLEC16, OR10G3, CCL5, FSTL4, P2RY8, TBX6, LRRC56, SMIM22, POPDC3, PRR4, PLAA, PCDHGB2, TMEM268, RNF114, XKR3, PRG4, PDS5B, ZNF837, ZNF441, MINDY4B, ADH6, LOX, TK2,
LMOD2, ZNF280D, SLC17A8, CRHBP, AHSP, NKPD1, GRIN3A, VPS36, CXorf58, CYP26B1, SQOR, KLK3, YAF2, C2CD4A, OR14A2, CHRNA10, SPAAR, ADAM12, BBS7, ABHD15, ESR1, PKP1, PLET1, ADRB1, GRXCR2,
GOLGA8N, PRH2, HEY1, LMX1B, BEST4, AP1B1, BOLL, ATP2B3, RSPH6A, SLC29A1, CHRDL2, MTTP, KY, SOST, VPREB3, PTX3, CCN5, TMEM248, SLC22A2, AKR7A3, CARS2, RAB3IP, DYNC2I2, ZNF230, SPEGNB,
GPAA1, RTN4RL1, PDZD2, ZNF99, CHRNB2, PSMA8, PPFIA3, TTBK1, CABCOCO1, GAD1, RSAD2, UNC13A, SERINC4, HLA-A, SCIN, CD34, CACNG4, SLC22A6, LPA, HMGB4, CCDC184, ASAH2, MAGOH, C1orf167, CNTN6,
NAA20, DCLRE1C, STYXL2, STAT6, UGT1A8, PON1, HSPA1L, PKDREJ, UPK3A, OR2AJ1, CALHM2, EDAR, USP26, ERVFRD-1, GALNT5, ANKRD34A, SLAMF1, RENBP, C1orf105, GFAP, LRRN4, HES7, PLEK2, PLAAT4, GABRA4,
PCDHB4, HSPBP1, COG5, KCNMB3, C1D, UCP3, GRINA, SLC22A11, CST9L, RELT, SHROOM3, GJA9, SCRT2, C1R, COXFA4, KCNJ10, PHOX2A, MKNK2, LAMB4, CLDN2, TGM5, FAM9B, OR13H1, FNDC1, S100A10,
TGM6, FOSB, BAG2, CASP4, TGM7, TBPL2, NIPAL4, CALHM3, XPO7, NSG2, SMIM31, ITGAL, RPL21, ASB12, FGF6, SNRPB2, SLC26A1, FCGR2A, CRLS1, PDE6G, MYOM2, GPR61, TPRKB, ZNF212, CPS1,
SRARP, HCRT, EFHB, PENK, CENPE, SPIN2B, RFX4, SMG1, OLIG2, TBC1D26, ZNF98, SMIM17, TRIB3, MBOAT4, RGPD3, PCDHB15, SLC25A41, GPR35, SCNN1B, SLC60A2, SOX30, SAA2, MMP13, TMEM235, SIAH3,
TMEM184A, F13A1, EFNA1, MED10, TLR5, EVI2A, CDCP2, OR52N4, PRRT1B, LDB3, RPL4, RASA4, APOH, KLK5, DPPA3, TBC1D20, HNF1B, SLCO1C1, VMO1, INPP4B, CENPP, CATSPERH, CDV3, OMA1, NDUFS6,
GNG12, TIMM9, DCAF8, CACTIN, GJA1, MPPED2, ISM2, IZUMO4, CD300LG, FAM90A12, SPEM1, ATP10B, PIK3C2G, PANX3, SETD4, GOLGA6L4, AMBP, CXCL14, EFCAB5, FGF8, GPR4, PLPPR4, NIM1K, EIF2S3, PI4K2B,
KBTBD2, KLHL6, FABP9, LHCGR, HEATR5B, EMC10, SLC39A9, PMM1, ERVV-2
